# LJP005 MCF10A 3H-withaferin-a-10

Organism: Homo sapiens
Source: Enrichr library LINCS L1000 Chem Pert
Set type: genes differentially expressed after treatment with a drug or compound
Resource: https://clue.io/

Up-regulated or higher (57):
ALDH1A1, ALDH2, APOD, ASNS, ATF3, BAMBI, CCN1, CD69, CHAC1, CTSZ, DDIT3, DNAJB1, DNAJB4, DUSP1, DUSP2, EGR1, EGR3, FOS, FOSB, GADD45B, GPATCH8, GRAMD1B, H2BC12, H2BC12L, HERPUD1,
HLA-DPA1, HMGCS1, HMOX1, HPGD, HSPA1A, HSPA6, HSPA8, HSPH1, ID2, IDI1, IER5, IGHD, IGHM, INSIG1, ISG20, JMJD6, JUN, JUNB, ME1, NPR3, NR1D2, NR4A1, NR4A2, PMAIP1, PPP1R15A,
RGS2, S100A7, SLC1A1, SLC5A3, TRBC1, VGLL1, XBP1

Down-regulated or lower (35):
ABCA1, ADAM9, ADRB2, AHNAK2, ANPEP, CD44, CD93, DUSP6, ENC1, HES1, HNMT, HP, IER3, IFITM3, JAG1, LAMA4, LGALS1, MGP, MMP9, MT1E, MYC, MYOF, NFKBIA, PALMD, PHLDA1,
PLTP, SDC2, SLC16A3, SLC39A8, SLN, SPP1, SRSF1, TF, THBD, THBS1
